Organism: Homo sapiens
Source: DSigDB
Evidence: expression signature from Connectivity Map microarrays

Down in PC3 cells (36):
- ARAP2 (ArfGAP with RhoGAP domain, ankyrin repeat and PH domain 2)
- ARFIP1 (ARF interacting protein 1)
- BAZ2B (bromodomain adjacent to zinc finger domain 2B)
- C1R (complement C1r)
- CCNE2 (cyclin E2)
- CYP1B1 (cytochrome P450 family 1 subfamily B member 1)
- DNAJB2 (DnaJ heat shock protein family (Hsp40) member B2)
- ECI1 (enoyl-CoA delta isomerase 1)
- FDXR (ferredoxin reductase)
- GATA6 (GATA binding protein 6)
- H1-10 (H1.10 linker histone)
- H2BC9 (H2B clustered histone 9)
- HMGCR (3-hydroxy-3-methylglutaryl-CoA reductase)
- IL33R (interleukin 33 receptor)
- INTS5 (integrator complex subunit 5)
- JUND (JunD proto-oncogene, AP-1 transcription factor subunit)
- LSM5 (LSM5 homolog, U6 small nuclear RNA and mRNA degradation associated)
- LSR (lipolysis stimulated lipoprotein receptor)
- MAP3K14 (mitogen-activated protein kinase kinase kinase 14)
- MED24 (mediator complex subunit 24)
- MPHOSPH9 (M-phase phosphoprotein 9)
- NCALD (neurocalcin delta)
- NIPBL (NIPBL cohesin loading factor)
- NMT2 (N-myristoyltransferase 2)
- NUCKS1 (nuclear casein kinase and cyclin dependent kinase substrate 1)
- OGFOD3 (2-oxoglutarate and iron dependent oxygenase domain containing 3)
- PLAU (plasminogen activator, urokinase)
- RABEP2 (rabaptin, RAB GTPase binding effector protein 2)
- RYBP (RING1 and YY1 binding protein)
- SEPHS1 (selenophosphate synthetase 1)
- SP3 (Sp3 transcription factor)
- TIPARP (TCDD inducible poly(ADP-ribose) polymerase)
- TRIP6 (thyroid hormone receptor interactor 6)
- TXNIP (thioredoxin interacting protein)
- ZNF165 (zinc finger protein 165)
- ZNF184 (zinc finger protein 184)

Up in PC3 cells (66):
- NMD3 (NMD3 ribosome export adaptor)
- PRNP (prion protein (Kanno blood group))
- IGFBP3 (insulin like growth factor binding protein 3)
- INO80B-WBP1 (INO80B-WBP1 readthrough (NMD candidate))
- BCL2L1 (BCL2 like 1)
- PDE8A (phosphodiesterase 8A)
- YIPF5 (Yip1 domain family member 5)
- ITPR1 (inositol 1,4,5-trisphosphate receptor type 1)
- MEF2C (myocyte enhancer factor 2C)
- MAX (MYC associated transcriptional regulator X)
- ENO1 (enolase 1)
- GPHN (gephyrin)
- CD46 (CD46 molecule)
- SDHC (succinate dehydrogenase complex subunit C)
- MYC (MYC proto-oncogene, bHLH transcription factor)
- ATP6V1A (ATPase H+ transporting V1 subunit A)
- RFC3 (replication factor C subunit 3)
- PANK3 (pantothenate kinase 3)
- TMX1 (thioredoxin related transmembrane protein 1)
- MET (MET proto-oncogene, receptor tyrosine kinase)
- PIAS2 (protein inhibitor of activated STAT 2)
- RDX (radixin)
- QKI (QKI, KH domain containing RNA binding)
- BCL6 (BCL6 transcription repressor)
- GDI2 (GDP dissociation inhibitor 2)
- AP1S1 (adaptor related protein complex 1 subunit sigma 1)
- MAP3K7 (mitogen-activated protein kinase kinase kinase 7)
- PSAT1 (phosphoserine aminotransferase 1)
- VAMP3 (vesicle associated membrane protein 3)
- LHFPL2 (LHFPL tetraspan subfamily member 2)
- CCNA1 (cyclin A1)
- ANP32A (acidic nuclear phosphoprotein 32 family member A)
- PRKDC (protein kinase, DNA-activated, catalytic subunit)
- FLRT3 (fibronectin leucine rich transmembrane protein 3)
- LGALS8 (galectin 8)
- PTPRA (protein tyrosine phosphatase receptor type A)
- SRSF1 (serine and arginine rich splicing factor 1)
- RAB5A (RAB5A, member RAS oncogene family)
- ACLY (ATP citrate lyase)
- OGFRL1 (opioid growth factor receptor like 1)
- ETV1 (ETS variant transcription factor 1)
- HAS2 (hyaluronan synthase 2)
- H1-3 (H1.3 linker histone, cluster member)
- SLC19A3 (solute carrier family 19 member 3)
- MFN1 (mitofusin 1)
- CXCL6 (C-X-C motif chemokine ligand 6)
- F2RL1 (F2R like trypsin receptor 1)
- RRM1 (ribonucleotide reductase catalytic subunit M1)
- CCNG2 (cyclin G2)
- LDLR (low density lipoprotein receptor)
- RBBP4 (RB binding protein 4, chromatin remodeling factor)
- TNFSF15 (TNF superfamily member 15)
- GRPR (gastrin releasing peptide receptor)
- LLGL1 (LLGL scribble cell polarity complex component 1)
- CDV3 (CDV3 homolog)
- TMED2 (transmembrane p24 trafficking protein 2)
- ELMO2 (engulfment and cell motility 2)
- ITGA6 (integrin subunit alpha 6)
- API5 (apoptosis inhibitor 5)
- SQLE (squalene epoxidase)
- SEPTIN10 (septin 10)
- STIP1 (stress induced phosphoprotein 1)
- CXCL8 (C-X-C motif chemokine ligand 8)
- YWHAZ (tyrosine 3-monooxygenase/tryptophan 5-monooxygenase activation protein zeta)
- INO80B (INO80 complex subunit B)
- PEG10 (paternally expressed 10)

Compound: BAS-012416453
